CPC013 A375 6H-BRD-K96433222-10.0
Homo sapiens, Enrichr library LINCS L1000 Chem Pert

Set type: genes differentially expressed after treatment with a drug or compound
Resource: https://clue.io/

Up-regulated or higher (72):
AAK1, ALG12, ANGEL2, ANGPT2, APMAP, ASB4, ASPN, BAG3, BRD3OS, CA4, CAPRIN1, CBLL1, CCDC30, CCND2, CDC14B, CEP68, CEP97, CLU, COPS7B, COPS8, COX7A2, CTSE, CTSL, CXCR5, DAXX,
DTL, ENPP1, ENSA, GABBR1, GLRX, GOLGA2, H2BC8, HBB, HDAC6, HEXIM1, HLA-DRA, IDH2, IGHM, IPO9, ITGA4, KDM4A, KLHL35, MARS1, MIA2, NPAS2, NPHP4, NPM1, NPRL3, NRP2, OGT,
PIP4K2A, PRAF2, PSMD10, PTMA, REEP4, SLC25A4, SOS2, SYNRG, TAF6, TAPBPL, TBC1D1, TMEM230, TXNRD1, WASHC3, XPO7, ZNF33B, ZNF783, ZNF787, ZNF79, ZNHIT2, ZNHIT3, ZNHIT6

Down-regulated or lower (28):
ASMT, PPP1R17, CCL11, SZRD1, DSG2, AHNAK, SLC27A3, CENPM, GPATCH8, ST3GAL5, EXO5, SSTR3, SLC22A1, BATF, TBPL1, RASGRF1, BCAN, ALPK3, PLK1, ARRB2, PLXNA1, DOCK2, CIB2, TNFRSF4, ABCD1,
DHRS2, EDNRB, SIKE1
